Organism: Homo sapiens
Source: Enrichr library L1000 Kinase and GPCR Perturbations
Set type: genes differentially expressed after knockdown, knockout, mutation or overexpression of the named gene
Resource: https://clue.io/

Up-regulated or higher (300):
CCDC57, CCDC25, SHOX, CEP72, LY6G6E, FAM76A, FAM186A, KLF12, PIDD1, RPL13A, KRT32, STRN, EEA1, PPIAL4A, BICDL1, MYO15A, MAGEB4, ZNF221, ULK4, GABRA3, RHBDL1, HR44, VPS13C, TNP2, SPAM1,
RARS2, TMLHE, PLAAT2, CLK3, URB1, ASCL3, NOL10, ITGB1, ADH5, HCRT, GCM2, DCTN1, LATS1, HBB, TP53AIP1, PTTG2, PCDH11X, CHRNA4, MAGOH2P, OPRM1, GALR1, ALMS1, GPR75, SMG6, HES2,
SUPT4H1, GCNT4, INSL6, VENTXP1, SCN11A, DAB1, IFNA1, POU6F2, ASIC3, COL19A1, OR2S2, REL, HTR7, PYGO1, KCNH6, ZNF813, RBMY2FP, FAM204A, PLSCR2, TSPAN2, PURG, MTMR7, KRTAP9-9, ADAMTS6, ZNF613,
F2RL3, PCDHGA8, FAM13C, FSHR, PSMD5, HNRNPA3P1, KRT34, EPB41L4A, P2RX3, JHY, DIAPH2-AS1, H4C2, PMS2P4, NOVA2, CNTNAP3B, TSBP1, MLLT10, CRY2, MAGIX, STEEP1, POLL, ALX3, CTIF, TRBV10-2, MSH3,
GTPBP10, FLJ13224, ZNF132, KRT37, IQCH, GLRA3, LOC100127886, SPACA1, CRYBA2, TBC1D15, OR12D3, GPR135, HTR7P1, CFAP68, H3C12, LOC51145, ASB4, ZC3H7B, VPS16, RPS6, LOC100287483, RPL7, SP3P, OR2B6, BMP15,
IFT54, LGALS13, BPESC1, CATR1, MED31, IL21, HAND2, CNOT4, TEX12, SPICE1, ZC4H2, CHRNB4, KIR3DX1, MAGEC3, GRM6, RNLS, LAMB4, ASMTL-AS1, ZNF701, SCN10A, ZNF407, DLGAP2, PCDHA2, ADGRV1, SIRT4,
OR7E87P, PPIA, SH3PXD2A, PSG1, HSD17B3, LCOR, OSGIN2, EXOSC1, OMP, FRMD4B, LLPH, CACNA1C, SHH, CAMKMT, FLJ11292, ZNF343, FOXC2, SEMA3D, ZNF112, PCNX2, IGSF9B, ADGRF1, CST8, SEC14L3, GRM8,
GNRHR, CYP3A43, LOC100507164, IL17A, RPS3A, ZNF80, PCDHA6, FN3K, GJA9, LILRA1, EXTL3, MUSK, GARNL3, MTMR10, S100G, NR2E3, UTS2, RPL10, TAF13, VHL, LOC100130331, GP6, KNL1, SMARCAL1, TRPC5,
DIAPH3, TRPC7, FEM1B, BTRC, GPR107, SBNO1, OR2B2, MAP1A, KCNJ14, ST8SIA3, TECTA, RARB, PPBPP2, CYP2R1, IFNA16, CAPN10, KCNAB3, ADAM5, PPP6R2, PRO2964, ZNF81, PCGF1, INO80D, NAG18, USP22,
ZNF355P, ATXN3L, CCDC82, MYO7B, ZNF3, MRPS18C, CER1, SMG7-AS1, ZNF460, LPAL2, FETUB, ETV2, OR1A2, VDAC1, EIF3M, CCDC7, TRPM1, PRKN, NPY4R, GNAT2, NEUROD4, VPS45, ADAMTS20, HRH4, KCNB2,
RAD21L1, MGAT5, DNAJC28, ONECUT1, PLA2R1, ADRA1A, GNG13, MORC1, BMP10, OR2W1, ZNF695, CYLC2, PKD2L2, PCDHGB6, HCN4, TEX13B, LRP6, RCVRN, LOC100093698, HNRNPA2B1, TRMT44, ZNF749, ZNF287, KLF17P1, PAX4,
DOCK5, LINC00588, LOC100131510, TAB1, AMBRA1, CPS1-IT1, MTRF1L, CACNG5, EPB41L4A-DT, NPY2R, HUNK, ZBTB40, PCDHB8, POU3F3, TRIM10, AMELX, BTBD7, HS3ST3B1, SNTB2, PCDHB17P, H4C6, H3-4, HRH2, CFAP74, ZNF280B

Down-regulated or lower (300):
ABCG4, ACE, ACOT11, ACTG1, ACTL7A, ACTN3, ADAM18, ADAMTSL4, ADORA1, ADTRP, AGAP2, AGPAT3, AGRP, AIRE, AKIRIN2-AS1, ALOX12B, AOC2, APOL5, AQP2, ARHGEF38, ARR3, ASIC2, ATAT1, ATP8B3, B3GALT1,
B3GNT4, B4GALT7, BNIP3, BRD7P3, BRME1, BTG4, BUB1, C3orf36, C6orf15, C8orf44, C8ORF60, CABP5, CACNA1I, CACNA1S, CACNB1, CACNG1, CASP10, CASP5, CASQ1, CAV3, CBL, CCDC71, CCDC85B, CCDC9, CCZ1,
CD209, CELF3, CFAP410, CHST5, CMKLR1, CNGB1, COQ2, COQ6, COX6A2, CROCCP3, CRTC1, CRYBA4, CYTH3, DCLK2, DDO, DGCR5, DNAJA4, DRD4, DRD5, DUSP13B, EDA, EEF1B2, EFCAB6, EHMT1, EMX1,
EPM2A, EPN1, EVA1B, FAM153A, FBP2, FBXO21, FBXO22, FCGR2C, FGF1, FLJ11710, FNDC8, FOXD2, FOXN1, FRK, FSCN3, GGTLC2, GIPR, GJC2, GNAT1, GOLGA6A, GPATCH2L, GPR12, GPR132, GPR32, GPR85,
GRAP, GRIP2, GRK1, GRK2, GSTT4, GTPBP1, H2BC13, HAP1, HCG26, HDAC11, HLA-DOA, HMGB1, HMX1, HOXA3, HPCAL4, HRC, HSF1, HTR1A, ICMT, IFNA2, IFNW1, IHH, IL18BP, IL9R, ITPKA,
JAK3, JRK, KCNA2, KCNA4, KCNJ5, KCNK7, KCNQ3, KLHL18, KLK15, KPLCE, KRT36, KRTAP5-8, LAMA1, LDB3, LHB, LHCGR, LIM2, LINC00260, LINC00328, LINC01711, LINS1, LMAN1L, LMTK1, LOC100508797, LOC80054,
MAGEC2, MAK, MAP2K7, MAP3K6, MAST2, MC2R, MDC1, MELTF, MEPE, MINAR1, MNMIP1, MR1, MUC8, MUS81, MYC, MYH6, MYH7, MYL10, MYL3, MYOG, MYOZ1, MYOZ3, N4BP2L2-IT2, NENF, NF1,
NGRN, NHLH1, NLGN3, NPAP1, NPAS3, NPHP1, NPHS1, NR0B2, NR2F6, NUDT7, OR1D2, OR1F2P, OR1G1, OR2F1, OR7A10, OR7C2, OR7E47P, OSGEPL1, PAPPA2, PCBD1, PCBP3, PCDH1, PCDHB6, PCDHGB5, PCDHGC3,
PDC, PDE1B, PHC3, PHLDB1, PKDREJ, PML, POLD3, POU6F1, PPARD, PPIC, PPIF, PPP1R14D, PPP1R3A, PPP3CA, PREP, PRPS1L1, PTGER1, PTPRO, PTPRS, PUF60, RALB, RASGRF1, RASGRP2, RBMS3, RCC1L,
RCE1, RDH8, RER1, RERE, RGS6, RGSL1, RIN1, RIPOR1, RLBP1, RNASEL, RNF186, RPL13, RPL18, RPL3L, RPS28, RRN3P1, RTEL1, S1PR2, SCAND2P, SDF4, SIGLEC7, SLC13A3, SLC19A4P, SLC22A13, SLC22A17,
SLC22A6, SLC28A2, SLC34A1, SLC39A9, SLC4A5, SLC5A2, SLC5A4, SLC67A1-AS, SLC8A1, SLCO2B1, SMG5, SNAPC2, SNX29, SRPK1, STARD8, STEAP1B, SUGP1, SYPL1, TAS2R13, TAS2R8, TBX4, TBX5, TFAP4, TIMM9, TLE6,
TMEM156, TNFSF11, TP73, TPM3, TPT1P8, TRBC2, TRDN, TRIM15, TRPC2, TRPV5, TTC22, TUBB7P, U2AF2, UBTF, UFM1, UNC5C, UPF1, VENTX, XIST, ZC3H3, ZKSCAN3, ZNF154, ZNF236, ZNF362, ZNF696

Gene list: MAP4K3 knockdown 96h MCF7
